# Liver RNA M11 Module (Greenyellow) PMID26900923

Organism: Homo sapiens
Source: Enrichr library HDSigDB Human 2021
Set type: gene signatures collected for Huntington's disease research
Resource: https://www.hdinhd.org/

Genes (375):
HGSNAT LIPG SERPINA3 RLF ACACB SLC39A14 SLC16A10 HSPA2 MBNL2 MBD1 TP53INP2 NRG4 KHK ARRDC2 CPEB2 CEBPB RIPK4 ANKRD12 CLN8 AFG3L2 SPATA2L ARHGEF26 WSB1 SLC25A27 TMEM50A
VPS13A MTHFD1L ACLY CTSF CDIP1 SYDE2 ODAD4 GPT2 PPAT THRSP SLC29A1 ASL SLC25A13 VAC14 PARP4 MIR324 FAM47E-STBD1 AHCY IL6R EIF4EBP3 FMO2 ELL2 ZFYVE9 ZNF276 PLCE1
NFKBIA AK4 SRSF4 ALDOB HSPB7 PFKFB1 CSNK1G3 EPAS1 RNASEH2B MKNK2 SDC4 IFRD1 SLC16A12 LPIN1 GFRA1 RIOX1 UPP2 ARID5B CCNT2 USP2 RUFY4 OSBPL5 TKT TAS1R1 FAM107A
SLCO1A2 DCLRE1B ELOVL6 MIR3074 RASGEF1B CCNE2 NOCT TOB2 ATL2 CDK3 FHAD1 IGFBP1 GPR17 MIR27B ABCD4 TTLL8 NRBP2 CCDC183 MACIR TRAK1 MACO1 SLC25A29 MAP3K6 FMO5 GOLIM4
IP6K2 RASD1 NT5C2 SMAP1 RUSC2 PPTC7 SLC25A44 SMARCA2 ENPP2 PSMD9 PFKFB2 TP53INP1 CIART EFHD2 ACO2 SLC35E2A HLF CAMK2B TSPAN4 GIN1 MAP2K6 RBM48 SYNM SUSD1 B3GAT2
OMD BAIAP2L1 PKLR PPL ATP23 ST3GAL5 IL15RA CCPG1 CYP2A7 PARP16 CPT1A ALAS1 NR1H4 ADIPOR1 FMO3 LMOD2 PDXK SEC24A ZNF281 MYCN FES STK35 SEC23A GYS2 AMN1
USP33 RCAN1 PGM2L1 ISCA1 CUL4A SRSF11 TEAD1 SPRING1 ZNF333 KLF15 KCNK5 UBXN2B CEBPD GTF2A2 DNAJB4 AK2 DYRK3 SUSD6 CCDC57 AHR ZBTB16 SELENOP PCK1 CDK18 GDE1
AMIGO2 MKNK1 APBB3 PCMT1 CHAC1 MTRR CRCP TMC7 HMOX2 BRCA1 HOMER2 RORC CYP2A6 YOD1 LMO7 RAMAC FASTKD1 AP3M1 NLRP12 ITCH UVRAG TAT GLRX NR1I2 LRP4
CFAP100 GADD45G SLC31A1 TP53BP2 PEX26 CNOT12 RRM2 AK4P3 SNW1 PIK3C2A KRR1 IL12RB1 FAM47E ADARB1 NCOA4 FADS2 TCIM ALPL FLOT2 JAML PLIN4 FRMD4B RXRA FAM120B PTGFR
LSM3 SMARCD2 PIM3 SLC37A4 TNNC1 ADRB2 CIDEC TBC1D8 ANGPTL4 SOD2 FBXO31 SEMA6B AZIN1 SYT4 ZNF445 SLC5A6 FOXO1 PPIP5K2 SLC1A2 CYP39A1 N4BP2L1 DYNC2H1 BCAS3 TPD52L2 DGAT2
HCN3 IRF2BP2 IL1R1 SLC38A2 HOPX MYOM1 AIFM2 CHN2 UBR2 RIOK2 COL27A1 ELK1 POC1A UQCC1 SLC10A6 TMEM100 SF3B1 MTSS1 SLC17A8 DNMBP AOPEP ZNF689 MACROH2A2 PTP4A1 PABPC4
CYP2A13 PLK3 SMOC1 DCAF13 PYGL MTFR1 PAICS RAPGEF4 ATP10D DHPS ENO1 DNAJB6 SLC38A9 IVNS1ABP SBK1 ATG14 BNIP2 RAB4A GNL1 REV1 MIR3064 MPZL2 TKFC PITPNC1 ACACA
RHBDD2 LONRF1 SNHG3 ETNK2 SLC25A47 LDB1 LPIN2 RAMACL FKBP5 ARL4D COQ10B DDX5 GPD1L FADS1 NHLRC2 ANKS1A FURIN NAMPT WEE1 MARVELD1 FASN BCL2L1 MAFB EIF1 HIVEP2
RALGAPA2 SFRP5 SYNJ2 GPI GJA4 KLF13 PFKFB3 ZNF23 RHOBTB1 PER1 MAP3K5 FGF1 MAPK12 RNF169 CIPC LIMS2 TRO SLC35E2B GBE1 FMO1 ZNF136 POR PRR3 ERRFI1 KALRN
LINGO4 PIWIL2 TEF MORC3 MFSD2A ANKH MAST3 HERPUD1 HS6ST1 SLC25A32 ZXDC TNFRSF1B PER2 NMRK1 TMEM97 DDIT4 QTRT2 MYO1E SLC15A4 HDHD2 NUCKS1 TSC22D3 TTC23 FAM234B HIF3A

Study: PMID:26900923
